Organism: Homo sapiens
Source: Enrichr library LINCS L1000 Chem Pert
Set type: genes differentially expressed after treatment with a drug or compound
Resource: https://clue.io/

Up-regulated or higher (67):
ADAMTS8, ADH5, ADRA2C, ANKRD12, ANXA2P2, AOX1, AP3S2, ARHGAP11A, ARHGAP28, BICD2, C3, C6orf47, CA12, CAD, CCL25, CD81, CDH3, CDHR1, CLEC16A, CLTA, COL4A3, CRCT1, CSNK1E, CTRB2, CYLD,
DICER1, DNM1L, EHBP1, EPS8, ETS2, FBXO24, FLAD1, FSD1, GAPDH, GATA3, GNL3L, HADHA, IL16, KAT7, KHDRBS3, KXD1, MELK, NAXD, NOTCH1, NPBWR2, NR4A2, NRIP3, PGAM1, PHGDH, PIGF,
PMP22, PPP2R5D, PRY, PTMA, RFC2, RRAGA, SLC19A4P, TERF2IP, TM4SF1, UBQLN2, XPNPEP1, ZNF10, ZNRF4, ZRSR2, ZSCAN12, ZSCAN16, ZYX

Down-regulated or lower (51):
COPB2, ATP2B1, ATF4, CALD1, HTR2C, CNTNAP1, NR3C1, KYAT3, DPYD, HTR3A, CCDC33, CAST, CDC14A, C1orf35, ACTL7A, ADAMTS5, CUL4B, CLDN15, RNMT, PWP1, CCT8L2, KAZALD1, CCDC40, C2CD2L, DCP1A,
CCNB1, ZC3H7B, DCPS, NR3C2, HESX1, ISL1, NIPSNAP1, BMP10, HSD17B12, HNRNPH2, CPN2, CNOT4, HTRA1, APBA1, ITIH4, PTPRO, IER3, CEP85, BLOC1S1, ATP6V0E1, STK10, ABHD6, SGCB, EPHX2, BLNK,
CDK10

Gene list: CPC006 SW480 6H-b675700.cdx-0.04
